Perturbed factor: Grhl2 (DataSet_11_055)
Species: Mus musculus
Database: KnockTF
Method: differential expression after knockdown or knockout of a transcription factor or cofactor; direction is not given

Most changed genes, in the source's order (500):
Gbx2, Cldn4, Slc40a1, Tacstd2, Upp1, Vim, H19, Cldn6, Prss8, Gjb3, Tmem54, Igf2, Cox6c, Kcnk1, Tax1bp1, Ap1m2, Tcf15, Vbp1, Plk3, Atf5, Serpinf1, Acsl5, Uchl3, Irx3, Ap1m1,
Rhbdf1, Nanog, Pdlim3, Immt, Glrx, Hoxb5, Sars1, Emb, Fhl1, Tmsb4x, Abce1, Lsm5, Ptma, Cdh1, Poldip2, Actb, Atp1b1, Fignl1, Pou3f1, Grb7, Hspe1, Kbtbd2, Egr1, Pex11b, Rab25,
Erdr1x, App, S100a11, Ca4, Pla2g1b, Cul4b, Ripk4, Eif2s3y, Nherf1, Serinc1, Slc6a9, Rab15, Slc6a6, Rap2c, Apoc1, Etfb, Hoxb2, Fez1, Socs3, Akap8l, Cct4, Phc2, Acot1, Clgn, Mtpn,
Dppa3, Nupr1, Gpx7, Pcna, Arg2, Plekha2, Gadd45g, Nptn, Wasf1, Hax1, Nudt10, Sh3yl1, Etv1, Fbxo15, Tnrc6c, Eppk1, Plcd1, Zyx, Cnih4, Igsf9, Lss, Ctsc, Abtb3, Uap1l1, Pdgfa,
Slc29a1, Tro, Tubg1, Hsd17b12, Wt1, Tigd2, Insm1, Rrn3, Six1, Nxn, Lsm3, Ddah1, Col4a1, S100a10, Ralbp1, Gata2, Clcnkb, Hadhb, Psmd14, Notch3, Atf7ip, Ldoc1, Zfhx2, Phlda1, Sirt1,
Apoa2, Cct5, Pacs1, Dazap2, Rims3, Paip2, Odc1, Grhpr, Lad1, Prnp, Gmcl1, 2610524H06Rik, Eif4a2, Rhob, Rhou, Trip12, Timm8a1, Sfrp1, Ghitm, Clmb, Arid3a, Mid1, Ppp2cb, Mmd, Snai3,
Adam19, Irs2, Bst2, Elovl6, Pcyox1, Akr1b1, Renbp, Ddx52, Klf2, Nckap1, Thyn1, Sap30l, F11r, Sfn, Dusp1, Zcchc7, Mad2l1, Serbp1, Cdca2, Nudt4, Coq7, Cstf2, Uchl5, En2, Dek,
Cntnap2, Pim2, Tpm4, Cplx1, Igf2bp3, Tsc2, Dnm1l, Mrps9, Tjp2, Scamp4, Mbtd1, Lrp11, 2610528J11Rik, Gtf2f1, Tiam1, Phgdh, Pitx2, Grina, Eif2s3x, Cst3, Akr1b8, Wsb1, Mmp2, Acly, Smoc1,
Gng5, Arrdc1, Gcc2, Usp33, Asb8, Nudt11, Mrps34, Rasa1, Aard, Marveld3, Kif22, Cdc42ep5, Stc2, Ssr2, Rpa3, Rdh11, Hook2, Lmna, Myo6, Kif23, Ptn, Rap1b, Fcho1, Diablo, Tmsb10,
Atp5mc1, Ccng1, Otx2, Gpx2, Fubp3, Atic, Rpain, Mbnl2, Slc1a3, Plk4, Sin3a, Csrp1, Cd9, Srp9, Wdr6, Bcl11a, Fst, Dlk1, Slc2a1, Gltp, Sdc4, Tbc1d23, Rbp1, Pdha1, Slc25a39,
Ibtk, Stk4, Fgf8, Tcf4, Hagh, Robo1, Fh1, Rhbdl2, Mrps15, Ube2a, Ddx21, Usp39, Hyal2, Plk1, Tpst2, Anxa2, Trib3, Timm50, Gata3, Mrpl2, Gnai2, Fabp3, Hsd17b1, Smarcad1, Trim59,
Bbs5, Wnt6, Actr1a, Tia1, Cxcl16, Dbn1, Bhlhb9, Dmap1, Herc2, Cyb561, Slc17a6, Igfbp3, Slc27a2, Snta1, Tfam, Elf1, Scarf2, Irx5, Pus3, Galk1, Tmem47, Metap1, Cnot10, Cox18, Ppie,
Dpagt1, Sulf1, Arhgef19, Hdac1, Nipsnap1, A930024E05Rik, Fgfbp1, Plac1, Cbln4, Abhd14b, Mcts1, Tceal8, Dnajc7, Asphd2, Gns, Mapk13, Zxda, Fzd7, Ahi1, Aire, Snx10, Atp6v0b, Mmp14, Usp14, Gmds,
Noazfp, Actl6a, Ramp2, Acy1, Col4a2, Nrf1, Vti1b, Nrarp, Xbp1, Uchl1, Amn, Smap1, Nol11, Bcas1, Arl1, Zfp428, Lrrc49, Slc2a3, Fnip1, Tnfaip8, Timp1, Gng10, Cetn3, Mdn1, Fzd6,
Ncor1, Rbm12, Utf1, Tpm1, Htatsf1, Gtf2e2, Capn7, Qprt, Kifc2, Ifrd2, D630023F18Rik, Spc25, Pls3, Tceal5, Tsg101, Slc25a3, Snx17, Dsn1, Lsm7, Wtip, Mt1, Rasl11b, Gtf3c2, Aarsd1, Nrdc,
Fgd2, Mrpl28, Shmt2, Bag4, Wbp11, Mettl28, Maged2, Soat1, Stxbp2, Bax, Mrpl46, C1qbp, Cog2, Stard8, Mrps16, Cyp51, Ngfr, Stard10, Hoxb7, Tmem160, Akap7, D8Ertd738e, Dgcr6, Akap19, Myef2,
Ptpn1, Grpel1, Stk39, Ndrg1, Rnf5, Dpp8, Scd1, Rab14, Mrps35, B3gnt5, Idi1, Chaf1b, Uap1, Mrps12, Nup210, Rtn3, Lmo4, Nono, Zfp532, Ctnnb1, Spcs1, Tubb2b, Zfp160, Igsf1, Ppid,
Chmp1b2, Sbf1, Thg1l, Syt4, Bbs4, Zfyve16, Hoxa5, Atad3a, Sv2a, Ndfip2, Magoh, Gpt2, Slc30a5, Synj2bp, Maea, Snrpn, Ptgis, Bcat1, Faim, Ide, Dusp11, Pcbp1, Commd3, Slc20a1, Trp53inp1,
Mrpl38, Plekhf2, Gstm2, Atp5f1c, Mlkl, Scd2, Pelo, Pard6g, Slc25a28, Spg7, Rasl11a, Cops2, Aldh18a1, Olig1, Ahnak, Tpbg, Map3k1, Pelp1, Glg1, Actr3, Akr7a5, Sar1a, Hsd17b8, Chrnb1, Hspg2,
Mrpl55, Nxt2, Klhl15, Wdhd1, Aacs, Sppl3, Metrn, Csn3, Mme, Nudt2, Tmod3, Cyp4f13, Cse1l, Atp6v1d, Nudt21, Cetn2, Tcea3, Myh9, Camk2b, Upf1, Ifitm2, Eif2ak3, Nfatc4, Foxm1, Rnf103
